Gene set: BRD-K01894374
Species: Homo sapiens
Database: Harmonizome dataset LINCS L1000 CMAP Chemical Perturbation Consensus Signatures
Set type: small molecule perturbation
Association: gene-small molecule associations by differential expression of gene following small molecule perturbation
Measurement: gene expression by L1000 assay

Increased expression (336):
DNAJB12, NR5A1, ADGRE1, INSL6, MTMR10, SCN7A, DNMT3L, ALLC, STK10, DDX42, OR2J3, IZUMO4, PSORS1C1, JPH3, SMC1A, UTF1, SNAPC4, NCDN, SLC4A8, BCAT2, GALR1, OR11A1, NECTIN1, SPR, POU3F3,
GPR39, GAS2, ASCL2, ACTN3, ARSL, UBAP2, HTR1B, IVD, RORB, ADGB, SHH, ADGRV1, GRIK3, MYRIP, CAPRIN2, TRAPPC8, PLA2G6, SAP30L-AS1, PRKCE, GTSE1, APBB3, VHL, NEUROD2, IL9, TDRKH,
MISP, PPP1R37, ASB4, RGS12, ANGPT4, POU4F3, GSC2, WBP4, OR10J1, EWSR1, HOXD1, APOBEC3A, HNRNPAB, H3-4, NARS1, DIAPH2, AMACR, CLN6, LRRC3, SEC14L3, BCAS3, PPY2P, RAB21, SUPV3L1, CRYBG1,
PTTG2, OR6A2, IRF2BP1, CCAR2, SORL1, TEAD4, LILRA1, SRSF6, HIC1, LIMK2, PPCDC, EBI3, GUCY2F, NUAK1, ABCC8, RTF1, SH2B2, ANAPC2, FGFR4, SLC8A1, CNOT3, APOL5, PEX5L, GNRH2, SKA1,
REEP4, TIMCC, AVEN, MAP2, MIA2, CYP2U1, RHBDL1, KCNK12, CCDC47, FBXL18, FOXD3, PITPNM3, RPIA, SCRT1, PPP2R3B, KRT84, ACVRL1, EFR3A, PRAMEF11, ACSL6, TSSK2, CDH12, KLK3, PPY, SOX1,
PCDHGC3, NOX3, CPNE6, CREB3L1, LGALS13, WWP1, TSBP1, NECTIN3, GRID2, TMPRSS5, SMG7, FOXD2, EMX1, VENTX, JMJD4, KCNMB2, SCN11A, RCVRN, RBMY2FP, NPBWR2, AICDA, UNC93A, SOX21, MRPS11, OPRD1,
HELLS, ARHGEF11, PITX3, ANXA9, ACTMAP, SPATA6, IFNW1, IFNA1, CTAG2, PLXNB3, SMG6, SHOX2, MRPL41, NDOR1, CACNG4, TERF1, GRIN2D, PIN1P1, KMT2B, PLA2G2E, FOXH1, FXN, SRY, CCR3, PPEF1,
TRAPPC12, PIWIL2, GIPC2, UCN, DDX4, VNN2, ZNF407, GPLD1, CDC42BPB, USP3, PRKN, RFPL1, TNFRSF8, GPR176, ADGRE3, CALCR, GPATCH2, PRSS50, FRMPD1, CCIN, ATRNL1, PGPEP1, LARP1, PTPN21, GJA5,
SLC24A2, BRDT, CELA3B, CHRM3, ATXN7L1, CHRM4, CEP63, KLK2, CASKIN2, MCMBP, TEX261, FAM174B, TCHH, IFNA8, PTGER1, CRLF2, ADAM29, BMP15, TREX2, AMH, PRMT2IP, CPSF6, RNF31, TRAIP, KCNK13,
RBCK1, OR3A3, SGSH, AURKB, CDH18, LIN28A, OR3A1, ATG3, EGR1, PHLDA3, RUNX1, AREL1, NECAB3, SOX18, TULP2, AFP, SLC2A4, NR4A1, CLDN11, SPICE1, CTAGE11P, SCN8A, RNF17, PPP2R2D, ASMTL-AS1,
GALNT8, CRYBA2, PART1, PNPO, CHAT, ZBTB7C, FBXO24, PCIF1, FOXB1, PRR15L, POU6F2, MTR, SF3B4, RPUSD2, NUP214, SLC7A4, ZNF205-AS1, POLR3C, REG1B, OXCT2, GRIK4, TNP2, OMP, ETV4, PTPRG,
RAD51, UBQLN3, DPPA4, OR1G1, CDADC1, LRP1B, SNX29P2, ADAR, FUT1, LILRP2, H4C1, TBC1D17, PAPOLB, CCNE1, ADAM11, CNNM3, SLC25A31, MCAT, PLSCR2, TPRA1, THPO, SLC25A42, CDH9, RNF115, TIGAR,
ZNF446, NRL, ZNF668, NEUROG2, OCM2, ZBED1, HOXD12, CELA2A, BTBD7, LBX1, POLR3G, ARIH1, OR7A17, TRIM15, MVK, BPESC1, H1-5, PPBPP2, TNFRSF25, KDM4A, PDHA2, PCDHGA1, HCG9, HOXB8, SOX14,
TBR1, CC2D1A, ACTL7A, TTC23, CA5BP1, H1-3, ZNF692, ZMYM2, DRD4, NR2F2, CATSPERZ

Decreased expression (224):
PRCP, PLCD1, CD180, FOLR2, CCL13, BCL7B, F13A1, PPP1CA, EIF3I, SLC25A40, MPC2, FCGR2B, GPX7, MARCHF7, POT1, ITM2C, NDUFB2, HAMP, FCGRT, TMEM248, DBR1, PRKCB, PLTP, CALU, RAG1,
VIM, HLA-DMB, SCP2, MFN1, PHB1, MS4A4A, MYCBP, RPL39L, MLF1, HLA-DMA, HLA-DRB1, COX8A, LGALS9, EZH2, RAB40B, TWSG1, GNAI3, BEX4, NIPSNAP2, LMBRD1, CISD1, AQP1, NUP205, DRAP1, SIAH2,
CCND3, APLP2, PSMB3, PDK1, RBM7, ARL2, EGLN1, CTLA4, CYTL1, ADRB3, CTSB, CFAP70, PIGK, TPD52L1, ITM2A, OMG, TLR2, RAMP1, COX11, GIMAP5, ATP2B4, STYXL1, PSD3, LRRC1, CTAGE9,
RAP1GAP, B3GNT2, KCNG1, FIG4, H1-6, ZNF528, FN3KRP, TMEM14B, ADAM28, SCAMP1, OSBPL1A, ECHDC3, LAMTOR3, NDUFA10, NMD3, VPS26C, TOX3, EIF1B, TAC3, RRAGB, LAIR1, ZNF552, AHCYL1, PJA1, PSMB1,
ACAT1, CCKAR, HLA-DPA1, NCKAP1L, KDSR, DDHD2, HACD1, RNASE6, PIH1D1, MITF, PEX19, ALX1, COPB1, METTL8, FMOD, ATP1B1, PEX7, AK2, TNFAIP8, STK32B, RHEBP1, HOXB3, CYBA, BTN2A2, MYL6,
PLPBP, GSTM3, HLX, MYOC, TAF12, PRDX1, CAPZA2, HS3ST1, HDHD5, MEFV, DUSP10, TNC, FUZ, HLA-F, DLG1, PHYH, BLTP1, PRDX4, S100B, DCSTAMP, DCAF10, RYK, PPP2CB, CD34, ECI2,
TCN2, AK5, TUT4, VSIG4, UAP1, PTPN22, MEAF6, TINF2, HIPK3, MAGEH1, RNFT1, DPH5, PTPRM, HLA-DOB, HINFP, MS4A6A, AP3B1, PMP22, SELENOT, GSTO1, PSMB4, A2M, GALNT12, HLA-DQB2, CLDND1,
CWC25, LAMA3, MGP, TOM1L1, NFYA, RBM17, APLNR, NDUFV2, TIMP3, EXOC2, DAAM2, FCER2, CHMP2A, CD53, IFT52, DCTN3, MARCHF5, RAB11FIP1, TGDS, GNG7, POLR2G, CDK20, ACVR2B-AS1, KCNE4, ZFP36L2,
TM2D1, FTL, ARPC1A, ABITRAM, CSF1, MAPK13, DPY19L2P2, SELENOF, SNIP1, MYLIP, DNPH1, PHYHIP, FYN, CTSK, PRKAG2, ASPH, MCM2, KLHL27, SNX2, LAMTOR5, RFC4, SERPINI1, ABCC3, NDUFV1
